isocorydine-2780
Homo sapiens, Harmonizome dataset CMAP Signatures of Differentially Expressed Genes for Small Molecules

Set type: small molecule perturbation
Association: gene-small molecule associations by differential expression of gene following small molecule perturbation
Measurement: gene expression by microarray

Increased expression (100):
ABCF2, AP1S1, APBA2, ARHGDIG, ASAP3, ATAD3A, ATF7IP, ATP7A, BAX, BBS9, CAPN5, CD58, CHRNA9, CLDN17, COL19A1, COL6A1, DMRT1, DPYSL4, EHD1, EMSY, EPM2A, FADS2, FGF12, FRMD4A, GMPR,
GNRH2, H1-3, H4C5, HIRA, HLA-DPA1, HOXA10, HOXA6, HOXB7, IL1B, IL23A, IL6R, ITGAL, ITGB3, ITGB5, KBTBD11, KCNMA1, LRRC61, MAGOH2P, MARK4, MIR9-1HG, MMP25, MPPE1, MST1R, NPIPB15, NR4A1,
OBSL1, PCSK6, PDE10A, PDE6B, PEAK1, PGBD5, PLAAT4, PLAGL2, PLCH1, PLLP, PMS2P2, PPFIBP2, PPP3R1, PSD4, PTOV1, RARA, RCN1, RPS6KA2, RRBP1, S100A8, S100A9, SAT1, SCUBE3, SH2D3A, SKIL,
SLC17A2, SLC17A7, SLC2A6, SPAM1, SRRT, ST3GAL2, STUM, SUN1, TAPBP, TBL1Y, TENT5C, TFR2, THBS4, THOC5, TK2, TLE2, TOP3B, TUBA3D, USB1, VAMP2, VEGFA, WDR1, WDTC1, ZER1, ZNF771

Decreased expression (99):
ABHD17B, AFF4, AGPAT3, AMPD1, AOX1, ARID3B, ARL15, BAG4, BTBD7, BTBD8, CASP3, CBL, CCDC68, CCDC9, CCNO, CHM, CHML, CLCN6, CTDP1, DDX6, DNAJC24, DNALI1, DUSP13B, EFNA1, EXOC5,
FAM131A, FER, FOXC1, GNB1L, GPR87, GPX2, GTF2I, H1-0, HP1BP3, HSD17B1, IFT22, INKA2, KDM7A, KLF3, KPNA5, LRP3, LZTS3, MAP3K3, MATK, MBOAT2, MBTPS2, MDM4, METTL16, MICAL3, MINDY3,
MNX1, MPI, NIPAL2, NPFFR1, NR1D2, PARPBP, PGPEP1, PJA2, PLCB3, PLEKHA6, PLEKHM2, PPIP5K1, PPM1E, PPT2, PRKRIP1, PRPF39, PRRG1, PTPN14, QSER1, RASSF8, RCOR3, RGS19, RNASEL, RNF126P1, ROBO1,
RUNDC3B, SCML2, SCRN3, SEMA4A, SERPINF1, SH3BGR, SLC12A7, SLC47A1, SMARCD3, SNIP1, TAF15, TBC1D19, TIPRL, UBXN6, VASH2, ZBTB44, ZCWPW1, ZFP69B, ZNF34, ZNF532, ZNF747, ZNF862, ZSCAN2, ZSCAN31
